Vandetanib_NCI-H1792
Homo sapiens, Harmonizome dataset Tahoe Therapeutics Tahoe 100M Perturbation Atlas

Vandetanib perturbation in NCI-H1792 cell line (Tahoe Therapeutics)

Set type: drug perturbation
Association: gene-drug perturbation associations by differential expression of gene following drug perturbation
Measurement: gene expression by RNA-seq

Increased expression (100):
- HSP90B1 (heat shock protein 90 beta family member 1)
- NAMPT (nicotinamide phosphoribosyltransferase)
- GOLGA4 (golgin A4)
- KDM2A (lysine demethylase 2A)
- HIF1A (hypoxia inducible factor 1 subunit alpha)
- OGA (O-GlcNAcase)
- CANX (calnexin)
- FNDC3B (fibronectin type III domain containing 3B)
- ATP13A3 (ATPase 13A3)
- ELL2 (elongation factor for RNA polymerase II 2)
- CTNND1 (catenin delta 1)
- PABPC1 (poly(A) binding protein cytoplasmic 1)
- KMT2C (lysine methyltransferase 2C)
- GPRC5A (G protein-coupled receptor class C group 5 member A)
- SRP54 (signal recognition particle 54)
- PCBP2 (poly(rC) binding protein 2)
- HSP90AB1 (heat shock protein 90 alpha family class B member 1)
- LMAN1 (lectin, mannose binding 1)
- FAM13A (family with sequence similarity 13 member A)
- AKAP12 (A-kinase anchoring protein 12)
- DSCAM (DS cell adhesion molecule)
- PJA2 (praja ring finger ubiquitin ligase 2)
- USP34 (ubiquitin specific peptidase 34)
- HSPA5 (heat shock protein family A (Hsp70) member 5)
- SOD2 (superoxide dismutase 2)
- RICTOR (RPTOR independent companion of MTOR complex 2)
- UBR5 (ubiquitin protein ligase E3 component n-recognin 5)
- AKAP9 (A-kinase anchoring protein 9)
- UBA6 (ubiquitin like modifier activating enzyme 6)
- KDM3A (lysine demethylase 3A)
- PELI1 (pellino E3 ubiquitin protein ligase 1)
- ZNF292 (zinc finger protein 292)
- P4HA1 (prolyl 4-hydroxylase subunit alpha 1)
- SPAG9 (sperm associated antigen 9)
- SMAD3 (SMAD family member 3)
- SEC23A (SEC23 homolog A, COPII component)
- FBXL13 (F-box and leucine rich repeat protein 13)
- COPA (coat protein complex I subunit alpha)
- UGCG (UDP-glucose ceramide glucosyltransferase)
- ITGB1 (integrin subunit beta 1)
- PIK3C2A (phosphatidylinositol-4-phosphate 3-kinase catalytic subunit type 2 alpha)
- SBF2 (SET binding factor 2)
- NBAS (NBAS subunit of NRZ tethering complex)
- CD109 (CD109 molecule)
- ARRDC3 (arrestin domain containing 3)
- RAB8B (RAB8B, member RAS oncogene family)
- MINDY2 (MINDY lysine 48 deubiquitinase 2)
- TTC3 (tetratricopeptide repeat domain 3)
- RAB1A (RAB1A, member RAS oncogene family)
- RBMS3 (RNA binding motif single stranded interacting protein 3)
- CLTC (clathrin heavy chain)
- VMP1 (vacuole membrane protein 1)
- RBM39 (RNA binding motif protein 39)
- NGLY1 (N-glycanase 1)
- ITCH (itchy E3 ubiquitin protein ligase)
- ESYT2 (extended synaptotagmin 2)
- PPFIBP1 (PPFIB scaffold protein 1)
- CNOT2 (CCR4-NOT transcription complex subunit 2)
- ZFC3H1 (zinc finger C3H1-type containing)
- RIOK3 (RIO kinase 3)
- GAPDH (glyceraldehyde-3-phosphate dehydrogenase)
- PDIA3 (protein disulfide isomerase family A member 3)
- RB1CC1 (RB1 inducible coiled-coil 1)
- ELP2 (elongator acetyltransferase complex subunit 2)
- GLG1 (golgi glycoprotein 1)
- PDK3 (pyruvate dehydrogenase kinase 3)
- MON2 (MON2 regulator of endosome-to-Golgi trafficking)
- NPC1 (NPC intracellular cholesterol transporter 1)
- COG5 (component of oligomeric golgi complex 5)
- IBTK (inhibitor of Bruton tyrosine kinase)
- WDR45B (WD repeat domain 45B)
- COPB1 (coat protein complex I subunit beta 1)
- TRIO (trio Rho guanine nucleotide exchange factor)
- MYOF (myoferlin)
- KIF5B (kinesin family member 5B)
- NPM1 (nucleophosmin 1)
- SCFD1 (sec1 family domain containing 1)
- TM9SF3 (transmembrane 9 superfamily member 3)
- ESCO1 (establishment of sister chromatid cohesion N-acetyltransferase 1)
- BIRC3 (baculoviral IAP repeat containing 3)
- MAP3K2 (mitogen-activated protein kinase kinase kinase 2)
- AHR (aryl hydrocarbon receptor)
- LRRC49 (leucine rich repeat containing 49)
- RARS1 (arginyl-tRNA synthetase 1)
- CALU (calumenin)
- BACE2 (beta-secretase 2)
- SUCO (SUN domain containing ossification factor)
- CD44 (CD44 molecule (IN blood group))
- FLNB (filamin B)
- SEC31A (SEC31 homolog A, COPII component)
- ARFGEF2 (ARF guanine nucleotide exchange factor 2)
- DAAM1 (dishevelled associated activator of morphogenesis 1)
- MMAB (metabolism of cobalamin associated B)
- BIRC6 (baculoviral IAP repeat containing 6)
- TFPI (tissue factor pathway inhibitor)
- FHIP1A (FHF complex subunit HOOK interacting protein 1A)
- USP37 (ubiquitin specific peptidase 37)
- PRRC2C (proline rich coiled-coil 2C)
- TAF15 (TATA-box binding protein associated factor 15)
- SETD5 (SET domain containing 5)

Decreased expression (100):
- TMSB10 (thymosin beta 10)
- ITPR1 (inositol 1,4,5-trisphosphate receptor type 1)
- CDH13 (cadherin 13)
- FN1 (fibronectin 1)
- CAMK1D (calcium/calmodulin dependent protein kinase ID)
- NRG1 (neuregulin 1)
- HMGA2 (high mobility group AT-hook 2)
- DPYD (dihydropyrimidine dehydrogenase)
- SDK1 (sidekick cell adhesion molecule 1)
- PDE4D (phosphodiesterase 4D)
- AGAP1 (ArfGAP with GTPase domain, ankyrin repeat and PH domain 1)
- GLCCI1 (glucocorticoid induced 1)
- TIMP1 (TIMP metallopeptidase inhibitor 1)
- PITPNC1 (phosphatidylinositol transfer protein cytoplasmic 1)
- MAML3 (mastermind like transcriptional coactivator 3)
- MTSS1 (MTSS I-BAR domain containing 1)
- SERPINE2 (serpin family E member 2)
- GRB10 (growth factor receptor bound protein 10)
- MAGI2 (membrane associated guanylate kinase, WW and PDZ domain containing 2)
- IGFBP3 (insulin like growth factor binding protein 3)
- FTL (ferritin light chain)
- MSRB3 (methionine sulfoxide reductase B3)
- APBB2 (amyloid beta precursor protein binding family B member 2)
- TFPI2 (tissue factor pathway inhibitor 2)
- LRMDA (leucine rich melanocyte differentiation associated)
- NHS (NHS actin remodeling regulator)
- PSD3 (pleckstrin and Sec7 domain containing 3)
- ANTXR2 (ANTXR cell adhesion molecule 2)
- CLMP (CXADR like cell adhesion molecule)
- CDK14 (cyclin dependent kinase 14)
- VIM (vimentin)
- EGR1 (early growth response 1)
- RPL35A (ribosomal protein L35a)
- IFI44L (interferon induced protein 44 like)
- COL7A1 (collagen type VII alpha 1 chain)
- RPL36 (ribosomal protein L36)
- NTN4 (netrin 4)
- GLIS3 (GLIS family zinc finger 3)
- RPS19 (ribosomal protein S19)
- ZNF804A (zinc finger protein 804A)
- SYT1 (synaptotagmin 1)
- MECOM (MDS1 and EVI1 complex locus)
- DIP2C (DIP2 acetate--CoA ligase C (putative))
- NRP1 (neuropilin 1)
- NAV1 (neuron navigator 1)
- MACF1 (microtubule actin crosslinking factor 1)
- CUX1 (cut like homeobox 1)
- RPLP1 (ribosomal protein lateral stalk subunit P1)
- LOC102724023 (glutamine amidotransferase class 1 domain containing 3B)
- IMMP2L (inner mitochondrial membrane peptidase subunit 2)
- RAD51B (RAD51 paralog B)
- MT2A (metallothionein 2A)
- SEMA3A (semaphorin 3A)
- DDIT3 (DNA damage inducible transcript 3)
- HMGA1 (high mobility group AT-hook 1)
- IFI6 (interferon alpha inducible protein 6)
- SEPTIN9 (septin 9)
- WLS (Wnt ligand secretion mediator)
- FAM20C (FAM20C golgi associated secretory pathway kinase)
- GNB1 (G protein subunit beta 1)
- ABTB2 (ankyrin repeat and BTB domain containing 2)
- RABGEF1 (RAB guanine nucleotide exchange factor 1)
- TRPS1 (transcriptional repressor GATA binding 1)
- PRRX1 (paired related homeobox 1)
- SP100 (SP100 nuclear body protein)
- GALNT18 (polypeptide N-acetylgalactosaminyltransferase 18)
- VEGFA (vascular endothelial growth factor A)
- STXBP5 (syntaxin binding protein 5)
- IL1B (interleukin 1 beta)
- AADAC (arylacetamide deacetylase)
- TMTC1 (transmembrane O-mannosyltransferase targeting cadherins 1)
- RPS8 (ribosomal protein S8)
- DIAPH2 (diaphanous related formin 2)
- S100A6 (S100 calcium binding protein A6)
- ITGB3 (integrin subunit beta 3)
- ABCA1 (ATP binding cassette subfamily A member 1)
- NAV3 (neuron navigator 3)
- EFCAB13 (EF-hand calcium binding domain 13)
- TIMP3 (TIMP metallopeptidase inhibitor 3)
- ASAP1 (ArfGAP with SH3 domain, ankyrin repeat and PH domain 1)
- PTK2 (protein tyrosine kinase 2)
- ANXA10 (annexin A10)
- OXR1 (oxidation resistance 1)
- PMEPA1 (prostate transmembrane protein, androgen induced 1)
- ADAMTS6 (ADAM metallopeptidase with thrombospondin type 1 motif 6)
- KCNMA1 (potassium calcium-activated channel subfamily M alpha 1)
- RPL37A (ribosomal protein L37a)
- TGFB1 (transforming growth factor beta 1)
- RPL23 (ribosomal protein L23)
- BMPR2 (bone morphogenetic protein receptor type 2)
- ANTXR1 (ANTXR cell adhesion molecule 1)
- FBN1 (fibrillin 1)
- GPC6 (glypican 6)
- RPS6 (ribosomal protein S6)
- ETV6 (ETS variant transcription factor 6)
- NPAS2 (neuronal PAS domain protein 2)
- RNF213 (ring finger protein 213)
- ABCA6 (ATP binding cassette subfamily A member 6)
- HDAC4 (histone deacetylase 4)
- LTBP1 (latent transforming growth factor beta binding protein 1)
